CRCGN017_MCF10A.WT.HP_24H:M16
Homo sapiens, Harmonizome dataset Carcinogenome Chemical Perturbation Carcinogenicity Signatures

benzo[c]phenanthrene 102.22 um perturbation at 24 h in MCF10A.WT.HP (Carcinogenome)

Set type: small molecule perturbation
Association: gene-small molecule perturbation associations by differential expression of gene following small molecule perturbation
Measurement: gene expression by L1000 assay

Increased expression (13):
CASP2 TIAM1 CNRIP1 NUTF2 USP6NL ELP3 CCL2 NOSIP EVL SAE1 ZMIZ1 WDR76 METRN

Decreased expression (13):
- TXNDC9 (thioredoxin domain containing 9)
- HMG20B (high mobility group 20B)
- BAG3 (BAG cochaperone 3)
- SNX7 (sorting nexin 7)
- RXYLT1 (ribitol xylosyltransferase 1)
- COPS7A (COP9 signalosome subunit 7A)
- TRAPPC3 (trafficking protein particle complex subunit 3)
- DNAJA3 (DnaJ heat shock protein family (Hsp40) member A3)
- UNC50 (unc-50 inner nuclear membrane RNA binding protein)
- CREG1 (cellular repressor of E1A stimulated genes 1)
- CABYR (calcium binding tyrosine phosphorylation regulated)
- CIAPIN1 (cytokine induced apoptosis inhibitor 1)
- SUPV3L1 (Suv3 like RNA helicase)
